Gene set: Brain Bulk Single-Cell Levels GSE79306 4
Species: Homo sapiens
Database: Enrichr library RNAseq Automatic GEO Signatures Human
Study: GSE79306
Set type: genes differentially expressed between conditions of a GEO RNA-seq study

Up-regulated or higher (250):
A2M, ABCB1, ACACB, ACVR1, ADAM22, ADAMTS1, ADGRL2, AGL, AKAP13, ALDH2, ALDH7A1, ALKAL1, AMIGO2, ANO3, APOL1, APOLD1, ARHGEF10, ARHGEF17, ARL15, ASRGL1, ATXN1, BCL6, BEND4, BHLHE40, CA2,
CALCOCO2, CAMK2D, CDC42EP4, CDH11, CDH13, CEBPD, CFB, CHCHD7, CHRM2, CLDN5, CLEC3B, CLU, CMTM6, CNKSR3, COL12A1, COL1A1, COLEC10, CP, CRYM, CSF1, CSGALNACT1, CST1, CST2, CTD-2033D24.2, CTHRC1,
CTSK, CUEDC1, CYB5A, DAAM1, DAG1, DAPK1, DDHD1, DDX60, DHRS3, DIXDC1, EGFR, EGLN3, EGR1, EGR3, EMP2, ENHO, EPS8, ERAP2, ERICH5, ERRFI1, ESYT2, ETS2, FAM8A1, FBN1, FGD4,
FGD6, FHDC1, FHL1, FOS, FREM1, FRY, FRZB, FST, FZD6, GAREM1, GOLGA8A, GOLGA8B, GTF2IRD2, GVINP1, HEY1, HIPK3, HLA-B, HLA-J, ICA1L, ICAM1, IDO1, IDO2, IFITM1, IL18R1, IL1R1,
IQGAP2, IRF4, ITGB5, JAG1, JAK3, JAM2, KDM5D, KIAA1755, KLF13, LAMA2, LGR4, LHFPL2, LIF, LIMS2, LIPA, LIPG, LMO7, LONP2, LRRC1, LRRC37A3, LTBP1, LXN, MAN1A1, MAOA, MCF2L,
METTL21A, MGST2, MMP10, MPC2, MYO15B, MYO1B, MYO9A, N4BP2L1, NAB2, NCOA1, NCOA2, NELL2, NEURL1B, NFKBIA, NHLRC3, NR4A1, NT5E, OBSCN-AS1, OMD, OSBPL6, OSMR, PAK1, PALLD, PAPLN, PAPSS2,
PDK4, PGAP1, PHLDA1, PKD1P1, PLAAT4, PLEKHG2, PLEKHH2, PLPP3, POSTN, PPP1R12B, PRSS12, PTGER2, PTGER3, PTGER4, PTN, PTP4A3, PTPN13, RAB11FIP1, RAB27A, RALGAPA1, RASGRP1, RASGRP3, RASSF2, RASSF8, RHBDL3,
RHOU, RIPK3, RNF141, RNF217, RNF24, RSRP1, SAMD14, SCARA3, SEMA3C, SERINC3, SERINC5, SERPINB1, SHISA3, SIPA1L1, SIPA1L2, SIRAL2, SLC1A1, SLC2A3, SLC46A3, SLFN5, SMAD6, SNCA, SORBS1, SPAG9, SPRY4,
SRD5A1, SSBP2, STARD8, STAT4, STC1, STING1, SYNGAP1, SYNM, TBC1D3K, TENT5A, TGFB3, TGFBI, TGFBR1, TIMP1, TIMP3, TLL1, TMEM120A, TMEM204, TMT1A, TMTC1, TMTC2, TNFAIP8, TNFRSF11B, TNFRSF14, TNFRSF19,
TNFSF10, TNXB, TPBG, TRIM56, TSC22D1, TSC22D3, TSPAN11, TSPAN12, TUSC3, TXNIP, UBE2L6, UNC5B, VAMP4, VGLL4, VPS36, VPS50, VWA5A, ZBTB16, ZDHHC14, ZFP36, ZHX3, ZNF251, ZNF467, ZNF503, ZNF608

Down-regulated or lower (250):
UCHL1, GLO1, RASA3, TIMM17A, SYT1, CHEK1, FOXC2, ASPHD2, GDF15, PPIB, SND1, MSANTD3, DLC1, FGF16, FHOD1, WDR43, NT5DC2, ANPEP, MTHFD1L, SSR3, TMEM237, WFS1, APCDD1L, MANF, TMEM263,
PPIF, EIF2S2, WNT9A, PDGFA, EPHA2, HSPA5, EIF2S2P4, CSRP1, MYL6B, ARVCF, SPRY2, SERF1B, TTYH3, S1PR3, MYC, ADK, CLIP4, C2CD4B, PDIA6, GLG1, TIGAR, SCRN1, SUSD5, SNRPE, IGF2,
RRP1B, DCAF12L1, ZDHHC13, GALNT10, CTXN1, CKAP4, RPSAP53, HBEGF, PPM1G, TM6SF1, PSMD14, EPHB1, SNRPF, SEC61G, IFRD2, ABHD10, NOL4L, ZNF146, HYOU1, SLC29A1, RUVBL2, PTGES3, TMEM184B, ENO1, PLOD1,
ACSL4, PLCXD2, NUDC, EIF3J, SLC7A5, FILIP1, TXNRD2, DCAF13, PAICS, LRATD2, C1QBP, GARS1, FAHD1, RNF149, FEZ1, PDIA4, PPP1R14B, EIF5A, ZNF365, IL33R, PA2G4, ILF2, LDHB, ZYX, FABP5,
ARHGEF28, LYAR, RARB, BAX, ZNF702P, NFE2L3, PFKP, VDAC1, NCS1, FNDC3B, PGM3, PDCL, TNFSF15, DDB2, CCT6A, IFFO2, SPHK1, SH3TC1, RANBP1, DCP1A, SNAI1, PLEKHO1, CCT4, AMOTL2, SLC19A1,
GDF3, SAMD4A, RCC2, TACSTD2, CALR, TUBA1A, RP11-641D5.1, CTSZ, DDAH1, SLC43A3, LINC02693, STT3A, ARF4, GBGT1, NHP2, PRNP, NF2, PDIA3, BYSL, SWAP70, MAPRE2, IER3, SPSB1, GPX8, HSP90B1,
DBN1, FGFRL1, GAB2, JPT1, SCD5, POLR3G, TPGS2, ANK3, PRRC1, TMED2, PHLDB2, DNAH8, EIF5B, NAA50, PRPF19, FABP4, OAT, HMGA2, METAP1, NRCAM, SERPIND1, ADAMTS18, XXYLT1, PRDX1, GLIPR2,
COL5A1, TRIM16, DBNDD1, PFDN1, DAPK2, CLNS1A, IRF6, APLN, KRT18, AJUBA, MAP1S, MTHFD2, LLGL1, XPA, RP11-382A20.3, ARL5A, SPTBN2, LPCAT1, NLGN1, PDE4D, TOMM40, HMGA1, YPEL2, MEDAG, DCUN1D3,
PYCR1, ANKRD50, TSLIG3A, UBA6, BCL2L11, YIPF5, PDE7B, EIF3B, CARD11, COL13A1, N4BP3, CEP170, PDE3A, MICAL2, VKORC1L1, OGFRL1, ATAD3A, SSBP1, SRP19, GFPT1, MEX3A, SSB, RP11-371A22.1, HHIP, DUSP3,
TSPO, NAA20, GGH, HES2, NFATC4, IDH2, PDGFRL, USP48, ALPK3, SEMA3G, ATOSB, SPOCK1, HPSE, CD274, DENND11, BAG2, RNF121, MYH10, GBE1, CADM4, CCN1, SLC35D4, LIMK1, SH3BP4, EPHB2
